CRCGN012_HEPG2_24H:B17
Homo sapiens, Harmonizome dataset Carcinogenome Chemical Perturbation Carcinogenicity Signatures

4'-(chloroacetyl)acetanilide 2.51 um perturbation at 24 h in HEPG2 (Carcinogenome)

Set type: small molecule perturbation
Association: gene-small molecule perturbation associations by differential expression of gene following small molecule perturbation
Measurement: gene expression by L1000 assay

Increased expression (22):
- UBQLN2 (ubiquilin 2)
- SNAP25 (synaptosome associated protein 25)
- CHN1 (chimerin 1)
- MCOLN1 (mucolipin TRP cation channel 1)
- CXCR4 (C-X-C motif chemokine receptor 4)
- KDM5A (lysine demethylase 5A)
- STIMATE (STIM activating enhancer)
- INPP4B (inositol polyphosphate-4-phosphatase type II B)
- GSTZ1 (glutathione S-transferase zeta 1)
- PMM2 (phosphomannomutase 2)
- KLHL21 (kelch like family member 21)
- TAC4 (tachykinin precursor 4)
- MNAT1 (MNAT1 component of CDK activating kinase)
- E2F2 (E2F transcription factor 2)
- RELB (RELB proto-oncogene, NF-kB subunit)
- EPHA3 (EPH receptor A3)
- LOC122526780 (uncharacterized LOC122526780)
- POLE2 (DNA polymerase epsilon 2, accessory subunit)
- CLPX (caseinolytic mitochondrial matrix peptidase chaperone subunit X)
- CCL2 (C-C motif chemokine ligand 2)
- MELK (maternal embryonic leucine zipper kinase)
- HMGA2 (high mobility group AT-hook 2)

Decreased expression (26):
LDHD, ADI1, ZMIZ1, GDF15, TLCD3A, SLC35F2, EGF, OXA1L, PRPF4, MRPS2, DNAJA3, TIMM9, STX4, SLC25A13, EIF5, TRIB3, FHL2, YME1L1, CCDC86, GNAS, IARS2, CDC25B, DERA, PCCB, FBXO34,
MAP4K4
